Altretamine_NCI-H2030
Homo sapiens, Harmonizome dataset Tahoe Therapeutics Tahoe 100M Perturbation Atlas

Altretamine perturbation in NCI-H2030 cell line (Tahoe Therapeutics)

Set type: drug perturbation
Association: gene-drug perturbation associations by differential expression of gene following drug perturbation
Measurement: gene expression by RNA-seq

Increased expression (100):
- FTH1 (ferritin heavy chain 1)
- PABPC1 (poly(A) binding protein cytoplasmic 1)
- HSP90AA1 (heat shock protein 90 alpha family class A member 1)
- HSP90AB1 (heat shock protein 90 alpha family class B member 1)
- EEF2 (eukaryotic translation elongation factor 2)
- HSP90B1 (heat shock protein 90 beta family member 1)
- LDHA (lactate dehydrogenase A)
- CXCL8 (C-X-C motif chemokine ligand 8)
- CALR (calreticulin)
- ENO1 (enolase 1)
- CCNL1 (cyclin L1)
- NQO1 (NAD(P)H quinone dehydrogenase 1)
- DYNC1H1 (dynein cytoplasmic 1 heavy chain 1)
- ECT2 (epithelial cell transforming 2)
- P4HB (prolyl 4-hydroxylase subunit beta)
- RRM2 (ribonucleotide reductase regulatory subunit M2)
- TPM3 (tropomyosin 3)
- ANXA5 (annexin A5)
- ADGRG6 (adhesion G protein-coupled receptor G6)
- IGF2 (insulin like growth factor 2)
- HYOU1 (hypoxia up-regulated 1)
- ANKRD28 (ankyrin repeat domain 28)
- PTTG1IP (PTTG1 interacting protein)
- YWHAE (tyrosine 3-monooxygenase/tryptophan 5-monooxygenase activation protein epsilon)
- TOP2A (DNA topoisomerase II alpha)
- APP (amyloid beta precursor protein)
- TFG (trafficking from ER to golgi regulator)
- NUP58 (nucleoporin 58)
- PDIA6 (protein disulfide isomerase family A member 6)
- CSDE1 (cold shock domain containing E1)
- VMP1 (vacuole membrane protein 1)
- UBC (ubiquitin C)
- CYP1B1 (cytochrome P450 family 1 subfamily B member 1)
- COPA (coat protein complex I subunit alpha)
- EIF4H (eukaryotic translation initiation factor 4H)
- ARHGAP12 (Rho GTPase activating protein 12)
- TMEM123 (transmembrane protein 123)
- PUM1 (pumilio RNA binding family member 1)
- NRG1 (neuregulin 1)
- SYNCRIP (synaptotagmin binding cytoplasmic RNA interacting protein)
- YES1 (YES proto-oncogene 1, Src family tyrosine kinase)
- INPP4B (inositol polyphosphate-4-phosphatase type II B)
- UGCG (UDP-glucose ceramide glucosyltransferase)
- MYL6 (myosin light chain 6)
- FNBP1L (formin binding protein 1 like)
- RPLP0 (ribosomal protein lateral stalk subunit P0)
- KHDC4 (KH domain containing 4, pre-mRNA splicing factor)
- PPP3CA (protein phosphatase 3 catalytic subunit alpha)
- DNMT1 (DNA methyltransferase 1)
- NOLC1 (nucleolar and coiled-body phosphoprotein 1)
- PCBP2 (poly(rC) binding protein 2)
- PRKDC (protein kinase, DNA-activated, catalytic subunit)
- POLR2A (RNA polymerase II subunit A)
- MYOF (myoferlin)
- SF3B1 (splicing factor 3b subunit 1)
- COTL1 (coactosin like F-actin binding protein 1)
- UBASH3B (ubiquitin associated and SH3 domain containing B)
- CD109 (CD109 molecule)
- CITED2 (Cbp/p300 interacting transactivator with ED-rich tail 2)
- ANXA1 (annexin A1)
- CHN1 (chimerin 1)
- PAWR (pro-apoptotic WT1 regulator)
- UIMC1 (ubiquitin interaction motif containing 1)
- PGK1 (phosphoglycerate kinase 1)
- ZNF292 (zinc finger protein 292)
- PKM (pyruvate kinase M1/2)
- CALU (calumenin)
- HSPA5 (heat shock protein family A (Hsp70) member 5)
- PPP2R2A (protein phosphatase 2 regulatory subunit Balpha)
- SLC4A7 (solute carrier family 4 member 7)
- DDB1 (damage specific DNA binding protein 1)
- HNRNPA3 (heterogeneous nuclear ribonucleoprotein A3)
- TPD52 (tumor protein D52)
- EXT1 (exostosin glycosyltransferase 1)
- STAT3 (signal transducer and activator of transcription 3)
- THBS1 (thrombospondin 1)
- HMGB1 (high mobility group box 1)
- TPM4 (tropomyosin 4)
- PRR16 (proline rich 16)
- GPRC5A (G protein-coupled receptor class C group 5 member A)
- CCT5 (chaperonin containing TCP1 subunit 5)
- ELL2 (elongation factor for RNA polymerase II 2)
- EIF4A3 (eukaryotic translation initiation factor 4A3)
- TMED10 (transmembrane p24 trafficking protein 10)
- S100A10 (S100 calcium binding protein A10)
- ELOVL5 (ELOVL fatty acid elongase 5)
- PTK2 (protein tyrosine kinase 2)
- CCT4 (chaperonin containing TCP1 subunit 4)
- DLGAP5 (DLG associated protein 5)
- SPTBN1 (spectrin beta, non-erythrocytic 1)
- AK1 (adenylate kinase 1)
- TRIO (trio Rho guanine nucleotide exchange factor)
- WDR43 (WD repeat domain 43)
- ATP1A4 (ATPase Na+/K+ transporting subunit alpha 4)
- IST1 (IST1 factor associated with ESCRT-III)
- TTC28 (tetratricopeptide repeat domain 28)
- GARS1 (glycyl-tRNA synthetase 1)
- RACGAP1 (Rac GTPase activating protein 1)
- RERE (arginine-glutamic acid dipeptide repeats)
- RNMT (RNA guanine-7 methyltransferase)

Decreased expression (100):
- MT2A (metallothionein 2A)
- PM20D1 (peptidase M20 domain containing 1)
- PDE4D (phosphodiesterase 4D)
- GRAMD1B (GRAM domain containing 1B)
- GAPDH (glyceraldehyde-3-phosphate dehydrogenase)
- TMSB10 (thymosin beta 10)
- RPS2 (ribosomal protein S2)
- RPL19 (ribosomal protein L19)
- TM4SF1 (transmembrane 4 L six family member 1)
- RPLP1 (ribosomal protein lateral stalk subunit P1)
- TFPI2 (tissue factor pathway inhibitor 2)
- EIF1 (eukaryotic translation initiation factor 1)
- RPL37A (ribosomal protein L37a)
- NR4A2 (nuclear receptor subfamily 4 group A member 2)
- SAMD4A (sterile alpha motif domain containing 4A)
- DSCAM (DS cell adhesion molecule)
- DOCK5 (dedicator of cytokinesis 5)
- PITPNC1 (phosphatidylinositol transfer protein cytoplasmic 1)
- IER3 (immediate early response 3)
- RPS6 (ribosomal protein S6)
- TBC1D8 (TBC1 domain family member 8)
- RPS8 (ribosomal protein S8)
- RPS27A (ribosomal protein S27a)
- SMOC1 (SPARC related modular calcium binding 1)
- PLOD2 (procollagen-lysine,2-oxoglutarate 5-dioxygenase 2)
- WWOX (WW domain containing oxidoreductase)
- CYP24A1 (cytochrome P450 family 24 subfamily A member 1)
- CFLAR (CASP8 and FADD like apoptosis regulator)
- PTP4A1 (protein tyrosine phosphatase 4A1)
- SVIL (supervillin)
- GOLT1B (golgi transport 1B)
- ZFAND3 (zinc finger AN1-type containing 3)
- RPS21 (ribosomal protein S21)
- AP2B1 (adaptor related protein complex 2 subunit beta 1)
- MAP1LC3B (microtubule associated protein 1 light chain 3 beta)
- RTN4 (reticulon 4)
- RPL30 (ribosomal protein L30)
- NIPBL (NIPBL cohesin loading factor)
- ATXN1 (ataxin 1)
- RPL26 (ribosomal protein L26)
- AKAP12 (A-kinase anchoring protein 12)
- EGFR (epidermal growth factor receptor)
- ZSWIM6 (zinc finger SWIM-type containing 6)
- HIVEP2 (HIVEP zinc finger 2)
- SEMA3C (semaphorin 3C)
- DENND4A (DENN domain containing 4A)
- FAM107B (family with sequence similarity 107 member B)
- STC1 (stanniocalcin 1)
- PFDN2 (prefoldin subunit 2)
- WAC (WW domain containing adaptor with coiled-coil)
- RPL5 (ribosomal protein L5)
- THSD4 (thrombospondin type 1 domain containing 4)
- RPS12 (ribosomal protein S12)
- EIF5B (eukaryotic translation initiation factor 5B)
- FTL (ferritin light chain)
- RPL9 (ribosomal protein L9)
- KYNU (kynureninase)
- LANCL1 (LanC like glutathione S-transferase 1)
- ARIH1 (ariadne RBR E3 ubiquitin protein ligase 1)
- CRIM1 (cysteine rich transmembrane BMP regulator 1)
- KANSL1L (KAT8 regulatory NSL complex subunit 1 like)
- KTN1 (kinectin 1)
- ZFHX3 (zinc finger homeobox 3)
- VPS13B (vacuolar protein sorting 13 homolog B)
- MAP4K4 (mitogen-activated protein kinase kinase kinase kinase 4)
- USP34 (ubiquitin specific peptidase 34)
- RPS23 (ribosomal protein S23)
- PTMA (prothymosin alpha)
- ARHGAP26 (Rho GTPase activating protein 26)
- RPL36 (ribosomal protein L36)
- ROBO2 (roundabout guidance receptor 2)
- PAPOLA (poly(A) polymerase alpha)
- EXOC6B (exocyst complex component 6B)
- UBR5 (ubiquitin protein ligase E3 component n-recognin 5)
- PUM2 (pumilio RNA binding family member 2)
- BASP1 (brain abundant membrane attached signal protein 1)
- CCL5 (C-C motif chemokine ligand 5)
- MGAT5 (alpha-1,6-mannosylglycoprotein 6-beta-N-acetylglucosaminyltransferase)
- ARID1B (AT-rich interaction domain 1B)
- ITGA2 (integrin subunit alpha 2)
- NAP1L1 (nucleosome assembly protein 1 like 1)
- RPL23 (ribosomal protein L23)
- CMIP (c-Maf inducing protein)
- ZBTB20 (zinc finger and BTB domain containing 20)
- NCOA1 (nuclear receptor coactivator 1)
- RPL7 (ribosomal protein L7)
- CCT3 (chaperonin containing TCP1 subunit 3)
- GOLGB1 (golgin B1)
- RPS25 (ribosomal protein S25)
- RPL28 (ribosomal protein L28)
- MNAT1 (MNAT1 component of CDK activating kinase)
- ETS1 (ETS proto-oncogene 1, transcription factor)
- S100A6 (S100 calcium binding protein A6)
- BMP6 (bone morphogenetic protein 6)
- NFAT5 (nuclear factor of activated T cells 5)
- RPS19 (ribosomal protein S19)
- TFPI (tissue factor pathway inhibitor)
- MARK3 (microtubule affinity regulating kinase 3)
- SETD5 (SET domain containing 5)
- GBE1 (1,4-alpha-glucan branching enzyme 1)
